Organism: Homo sapiens
Source: Harmonizome dataset CMAP Signatures of Differentially Expressed Genes for Small Molecules
Set type: small molecule perturbation
Association: gene-small molecule associations by differential expression of gene following small molecule perturbation
Measurement: gene expression by microarray

Increased expression (97):
OAZ3, CEND1, NCALD, TAF4B, STRN3, BHLHE40, SERPINI1, SETBP1, ATM, EML2, KCNS1, GULP1, ADAM22, ZFHX4, B3GNT3, EDNRB, OSGIN2, FDPS, NCOA2, EIF4EBP2, QKI, GNA13, ATN1, CEP164, IL11,
TRMT44, H2BC4, CCDC186, IFI6, MED18, COBLL1, KITLG, TAF9B, TMC6, NME5, LZTS3, FLOT1, KLF6, SYNJ2, RNGTT, HERC4, BST2, ZNF702P, CXCR4, RAB30, RCHY1, KCNH2, EXOG, GDAP1, MLLT10,
NKTR, UTP14A, SCD5, DFFB, GTPBP1, GNAQ, STK17B, PIGC, RRN3P1, RECQL5, SRSF1, ZNF76, C6, NBL1, GIT2, AKR1C4, ST3GAL2, PLEKHS1, TCF7L2, PDPR, PTBP3, CYP2B7P, HFE, SERPINA1, B4GALT1,
ATP6V1C1, IFIT1, GLYR1, AGFG1, VAMP1, GPATCH4, ANP32A-IT1, EPB41L5, LRRFIP1, LRP12, LANCL1, PARD6B, PMS2P3, NFKBIL1, HNRNPH1, ARL2BP, PLK4, PTPN12, SRD5A3, FCF1, CHM, SNAPC3

Decreased expression (97):
PHLDA3 TDRD12 ATAT1 CDON RAB3IL1 LPAR4 N4BP3 TMEM212 RIN1 PHEX CD79A UNC93B1 STEAP4 STX1A MEP1B MICAL1 RNF208 HDAC5 ZBTB44 TAB1 MACF1 CEL NPR3 NEUROD1 KLHL25
SLC6A20 RECQL4 RAB36 KREMEN2 FLJ21369 SAYSD1 ANG SLC12A5 KRT15 MYLK DSCAM GNAZ KDM8 LHX6 CRYGC LMNB1 ITGB7 SLC2A11 MACO1 LINC00597 RELB BCL9 LINC03124 PPP1R2C NAA80
TCTN2 DSPP ASAP1-IT1 KRT31 PLAT HSD17B14 ACBD4 BAHCC1 CSF1R SKI KLF3 CNR2 TNFSF9 LTC4S MFGE8 PEX26 MBL1P MRPL41 MRNIP NPPB NAG18 PKD1L1-AS1 HSPB6 THNSL2 CNKSR1
GAMT SPINK1 PRKACG A4GALT GNG4 CYP26A1 ZNF37BP FGF6 MINDY3 SPTLC3 DNALI1 OR2F1 NPTX1 EYA3 RAB3A HAMP CLCN6 RPS6KA1 FGF23 TICAM1 RAPSN PRR4

Gene list: calcium folinate-4725
